BRD-K94012289_OSI-027_PC3_24_h_0.12_um
Homo sapiens, Harmonizome dataset LINCS L1000 CMAP Signatures of Differentially Expressed Genes for Small Molecules

Set type: small molecule perturbation
Association: gene-small molecule associations by differential expression of gene following small molecule perturbation
Measurement: gene expression by L1000 assay

Increased expression (38):
H2BC8 KLK11 PLEKHB1 SCNN1A TNFRSF21 RNASE1 DUSP4 KLK6 BEX1 IFIH1 RARRES1 MAOB CCN2 ADGRG6 ALDH1A1 GSN MGP OAS1 MX1 NET1 SPINT2 ATP11B TRAPPC6A MAGED1 HMGA2
NEDD9 OAS2 DKK1 PRKAR2B APOD CLDN3 LTBP3 PRUNE2 MYOF LGALS3BP ABHD2 RGS4 IFI27

Decreased expression (29):
ADM, BNIP3, CA12, CHN1, CHST2, COL7A1, CSTA, CXCL3, CXCL5, CXCR4, DDIT4, FADS1, HLA-DQA1, KDM3A, KRT17, MAGEA6, MLLT11, ODC1, PHLDA2, PLOD2, ROBO1, S100A8, SLC2A1, SLC7A11, SNAI2,
TFRC, TRBC1, VEGFA, WNT5A
